Organism: Homo sapiens
Source: Harmonizome dataset Tahoe Therapeutics Tahoe 100M Perturbation Atlas
Set type: drug perturbation
Association: gene-drug perturbation associations by differential expression of gene following drug perturbation
Measurement: gene expression by RNA-seq

Increased expression (100):
- SOD2 (superoxide dismutase 2)
- FAM13A (family with sequence similarity 13 member A)
- ERO1A (endoplasmic reticulum oxidoreductase 1 alpha)
- TRIO (trio Rho guanine nucleotide exchange factor)
- IGFBP3 (insulin like growth factor binding protein 3)
- ITPR1 (inositol 1,4,5-trisphosphate receptor type 1)
- SCD (stearoyl-CoA desaturase)
- UBR5 (ubiquitin protein ligase E3 component n-recognin 5)
- GBE1 (1,4-alpha-glucan branching enzyme 1)
- MEF2A (myocyte enhancer factor 2A)
- KDM3A (lysine demethylase 3A)
- RUNX2 (RUNX family transcription factor 2)
- MARCKS (myristoylated alanine rich protein kinase C substrate)
- P4HA1 (prolyl 4-hydroxylase subunit alpha 1)
- PTPRR (protein tyrosine phosphatase receptor type R)
- TENT5A (terminal nucleotidyltransferase 5A)
- PLEKHA5 (pleckstrin homology domain containing A5)
- DLG1 (discs large MAGUK scaffold protein 1)
- ADM (adrenomedullin)
- FBN1 (fibrillin 1)
- ZNF292 (zinc finger protein 292)
- AKAP12 (A-kinase anchoring protein 12)
- LRRFIP1 (LRR binding FLII interacting protein 1)
- GPC6 (glypican 6)
- NAP1L1 (nucleosome assembly protein 1 like 1)
- PRELID2 (PRELI domain containing 2)
- NGLY1 (N-glycanase 1)
- KMT2C (lysine methyltransferase 2C)
- FTH1 (ferritin heavy chain 1)
- GBP2 (guanylate binding protein 2)
- HNRNPA1 (heterogeneous nuclear ribonucleoprotein A1)
- GNPDA1 (glucosamine-6-phosphate deaminase 1)
- ANXA1 (annexin A1)
- CA12 (carbonic anhydrase 12)
- MYOF (myoferlin)
- GYS1 (glycogen synthase 1)
- NPEPPS (aminopeptidase puromycin sensitive)
- PDK3 (pyruvate dehydrogenase kinase 3)
- TPT1 (tumor protein, translationally-controlled 1)
- DPYD (dihydropyrimidine dehydrogenase)
- B2M (beta-2-microglobulin)
- ARHGAP32 (Rho GTPase activating protein 32)
- CFB (complement factor B)
- KCNMA1 (potassium calcium-activated channel subfamily M alpha 1)
- ADAR (adenosine deaminase RNA specific)
- DPYSL3 (dihydropyrimidinase like 3)
- HNRNPU (heterogeneous nuclear ribonucleoprotein U)
- ARRDC3 (arrestin domain containing 3)
- JAK1 (Janus kinase 1)
- LIFR (LIF receptor subunit alpha)
- PLOD2 (procollagen-lysine,2-oxoglutarate 5-dioxygenase 2)
- WAC (WW domain containing adaptor with coiled-coil)
- FBXO32 (F-box protein 32)
- BCAT1 (branched chain amino acid transaminase 1)
- KPNB1 (karyopherin subunit beta 1)
- OPTN (optineurin)
- SPATS2L (spermatogenesis associated serine rich 2 like)
- EEF1A1 (eukaryotic translation elongation factor 1 alpha 1)
- RARB (retinoic acid receptor beta)
- SLC41A2 (solute carrier family 41 member 2)
- PNPT1 (polyribonucleotide nucleotidyltransferase 1)
- LRRFIP2 (LRR binding FLII interacting protein 2)
- UGP2 (UDP-glucose pyrophosphorylase 2)
- WTAP (WT1 associated protein)
- STAT1 (signal transducer and activator of transcription 1)
- KIF13A (kinesin family member 13A)
- FHIP1A (FHF complex subunit HOOK interacting protein 1A)
- RBM39 (RNA binding motif protein 39)
- PGK1 (phosphoglycerate kinase 1)
- EIF2AK2 (eukaryotic translation initiation factor 2 alpha kinase 2)
- PFKFB4 (6-phosphofructo-2-kinase/fructose-2,6-biphosphatase 4)
- CYP1B1 (cytochrome P450 family 1 subfamily B member 1)
- PHF21A (PHD finger protein 21A)
- MAP4 (microtubule associated protein 4)
- ESYT2 (extended synaptotagmin 2)
- DIO2 (iodothyronine deiodinase 2)
- GALNT2 (polypeptide N-acetylgalactosaminyltransferase 2)
- ZCCHC2 (zinc finger CCHC-type containing 2)
- RBPJ (recombination signal binding protein for immunoglobulin kappa J region)
- OGA (O-GlcNAcase)
- ANK2 (ankyrin 2)
- TGFBI (transforming growth factor beta induced)
- RPL35A (ribosomal protein L35a)
- QKI (QKI, KH domain containing RNA binding)
- SSBP2 (single stranded DNA binding protein 2)
- RNF213 (ring finger protein 213)
- SQSTM1 (sequestosome 1)
- BNIP3L (BCL2 interacting protein 3 like)
- RIOK3 (RIO kinase 3)
- PIAS2 (protein inhibitor of activated STAT 2)
- EFEMP1 (EGF-like fibulin extracellular matrix protein 1)
- PABPC1 (poly(A) binding protein cytoplasmic 1)
- MX1 (MX dynamin like GTPase 1)
- HOOK2 (hook microtubule tethering protein 2)
- IFIH1 (interferon induced with helicase C domain 1)
- HMCN1 (hemicentin 1)
- DCLK2 (doublecortin like kinase 2)
- BABAM2 (BRISC and BRCA1 A complex member 2)
- MXI1 (MAX interactor 1, dimerization protein)
- MCC (MCC regulator of Wnt signaling pathway)

Decreased expression (100):
- CD44 (CD44 molecule (IN blood group))
- EFNA5 (ephrin A5)
- CD55 (CD55 molecule (Cromer blood group))
- SIPA1L1 (signal induced proliferation associated 1 like 1)
- CXCL8 (C-X-C motif chemokine ligand 8)
- PITPNC1 (phosphatidylinositol transfer protein cytoplasmic 1)
- HMGA2 (high mobility group AT-hook 2)
- MAP4K4 (mitogen-activated protein kinase kinase kinase kinase 4)
- SRGAP1 (SLIT-ROBO Rho GTPase activating protein 1)
- ITGA2 (integrin subunit alpha 2)
- GLCCI1 (glucocorticoid induced 1)
- FNDC3B (fibronectin type III domain containing 3B)
- PTPN12 (protein tyrosine phosphatase non-receptor type 12)
- PHLDA1 (pleckstrin homology like domain family A member 1)
- SERPINE1 (serpin family E member 1)
- STC1 (stanniocalcin 1)
- CDH13 (cadherin 13)
- GAPDH (glyceraldehyde-3-phosphate dehydrogenase)
- NRP1 (neuropilin 1)
- PDE4D (phosphodiesterase 4D)
- VIM (vimentin)
- DCBLD2 (discoidin, CUB and LCCL domain containing 2)
- NAMPT (nicotinamide phosphoribosyltransferase)
- ARHGAP5 (Rho GTPase activating protein 5)
- AKAP13 (A-kinase anchoring protein 13)
- RAB27B (RAB27B, member RAS oncogene family)
- SEMA3A (semaphorin 3A)
- OSMR (oncostatin M receptor)
- ANTXR2 (ANTXR cell adhesion molecule 2)
- TFPI (tissue factor pathway inhibitor)
- MCL1 (MCL1 apoptosis regulator, BCL2 family member)
- SPRED2 (sprouty related EVH1 domain containing 2)
- TMSB10 (thymosin beta 10)
- NPC1 (NPC intracellular cholesterol transporter 1)
- CDCP1 (CUB domain containing protein 1)
- PALM2AKAP2 (PALM2 and AKAP2 fusion)
- TGM2 (transglutaminase 2)
- MSRB3 (methionine sulfoxide reductase B3)
- MT2A (metallothionein 2A)
- CAMK1D (calcium/calmodulin dependent protein kinase ID)
- RAP1B (RAP1B, member of RAS oncogene family)
- FAM107B (family with sequence similarity 107 member B)
- ERRFI1 (ERBB receptor feedback inhibitor 1)
- TBC1D8 (TBC1 domain family member 8)
- ZC3H12C (zinc finger CCCH-type containing 12C)
- NHS (NHS actin remodeling regulator)
- HIVEP2 (HIVEP zinc finger 2)
- EGR1 (early growth response 1)
- APBB2 (amyloid beta precursor protein binding family B member 2)
- PPFIBP1 (PPFIB scaffold protein 1)
- ECE1 (endothelin converting enzyme 1)
- GFPT2 (glutamine--fructose-6-phosphate transaminase 2)
- RERE (arginine-glutamic acid dipeptide repeats)
- LOX (lysyl oxidase)
- UBC (ubiquitin C)
- VMP1 (vacuole membrane protein 1)
- ANKRD28 (ankyrin repeat domain 28)
- TOP1 (DNA topoisomerase I)
- NTN4 (netrin 4)
- SPRED1 (sprouty related EVH1 domain containing 1)
- SMAD3 (SMAD family member 3)
- STK38L (serine/threonine kinase 38 like)
- P4HB (prolyl 4-hydroxylase subunit beta)
- HAS2 (hyaluronan synthase 2)
- SYAP1 (synapse associated protein 1)
- HSP90B1 (heat shock protein 90 beta family member 1)
- WWTR1 (WW domain containing transcription regulator 1)
- MEIS1 (Meis homeobox 1)
- PTGS2 (prostaglandin-endoperoxide synthase 2)
- PRG2 (proteoglycan 2, pro eosinophil major basic protein)
- MAST4 (microtubule associated serine/threonine kinase family member 4)
- NEDD4L (NEDD4 like E3 ubiquitin protein ligase)
- NCOA7 (nuclear receptor coactivator 7)
- DOCK4 (dedicator of cytokinesis 4)
- DOCK5 (dedicator of cytokinesis 5)
- MYO10 (myosin X)
- RICTOR (RPTOR independent companion of MTOR complex 2)
- VCL (vinculin)
- ZSWIM6 (zinc finger SWIM-type containing 6)
- ARIH1 (ariadne RBR E3 ubiquitin protein ligase 1)
- KSR1 (kinase suppressor of ras 1)
- EGFR (epidermal growth factor receptor)
- IL1R1 (interleukin 1 receptor type 1)
- NPAS2 (neuronal PAS domain protein 2)
- ELL2 (elongation factor for RNA polymerase II 2)
- ZBTB38 (zinc finger and BTB domain containing 38)
- NFKBIZ (NFKB inhibitor zeta)
- GRB10 (growth factor receptor bound protein 10)
- DUSP5 (dual specificity phosphatase 5)
- ABL2 (ABL proto-oncogene 2, non-receptor tyrosine kinase)
- TUT7 (terminal uridylyl transferase 7)
- MYC (MYC proto-oncogene, bHLH transcription factor)
- TNNC1 (troponin C1, slow skeletal and cardiac type)
- COPA (coat protein complex I subunit alpha)
- PKM (pyruvate kinase M1/2)
- INPP4B (inositol polyphosphate-4-phosphatase type II B)
- SLC4A7 (solute carrier family 4 member 7)
- LUZP1 (leucine zipper protein 1)
- RFFL (ring finger and FYVE like domain containing E3 ubiquitin protein ligase)
- PDLIM5 (PDZ and LIM domain 5)

Gene set: Trametinib (DMSO_NCI-H1792
Trametinib (DMSO perturbation in NCI-H1792 cell line (Tahoe Therapeutics)
